Organism: Homo sapiens
Source: DSigDB
Evidence: expression signature from Connectivity Map microarrays

Down in HL60 cells (3):
- LMNB1 (lamin B1)
- PPP3R1 (protein phosphatase 3 regulatory subunit B, alpha)
- BAX (BCL2 associated X, apoptosis regulator)

Up in HL60 cells (1):
- COPA (coat protein complex I subunit alpha)

Compound: SR-95639A
